Set: Apalutamide_MIA PaCa-2
Species: Homo sapiens
Database: Harmonizome dataset Tahoe Therapeutics Tahoe 100M Perturbation Atlas
Description: Apalutamide perturbation in MIA PaCa-2 cell line (Tahoe Therapeutics)
Set type: drug perturbation
Association: gene-drug perturbation associations by differential expression of gene following drug perturbation
Measurement: gene expression by RNA-seq

Increased expression (100):
DST PSD3 CD44 IMMP2L SEMA3A ERRFI1 STAT1 NPM1 TP63 HSP90B1 VIM EHBP1 MACF1 SRGAP1 CENPF PTMA RASSF8 HSP90AA1 LDHA TSC22D1 DYNC1H1 DLG1 IL1RAPL1 EXOC4 GBE1
RUNX1 RAD51B FMNL2 NFAT5 TRIO RIGI BCAR3 DPYD PTK2 BIRC2 DNAJC5 ENO1 HIVEP3 ZDHHC14 APP LPP FNIP1 CADM2 EIF2AK2 TNS3 HSP90AB1 HDAC9 PARP14 CANX KLF6
HNRNPA2B1 HNRNPU RAI1 KTN1 RNF213 EFNA5 ARHGAP5 CFAP299 SET ZC3HAV1 SLK RPS3 DOCK11 RPL26 SMYD3 MYOF LRRFIP1 SLCO1B3 SP100 ANXA2 YEATS2 UBE2E3 PODXL DDX60L EPHA4
CDK6 PRELID2 AHNAK SPATS2L CALM2 PTPRF MKI67 TANC2 WWTR1 ANKRD11 SLC38A2 UACA TRIP12 TBC1D5 ERC1 FNBP4 IFIT3 GOLGB1 PDE10A STAG2 PLK2 AHNAK2 MBD5 CALR PRRC2C

Decreased expression (100):
- GAPDH (glyceraldehyde-3-phosphate dehydrogenase)
- MT2A (metallothionein 2A)
- TMSB10 (thymosin beta 10)
- MT1X (metallothionein 1X)
- FTL (ferritin light chain)
- LOC112694756 (uncharaterized LOC112694756)
- POTEF (POTE ankyrin domain family member F)
- MT1E (metallothionein 1E)
- ERO1A (endoplasmic reticulum oxidoreductase 1 alpha)
- RPL35A (ribosomal protein L35a)
- HMGA1 (high mobility group AT-hook 1)
- EGR1 (early growth response 1)
- RPLP1 (ribosomal protein lateral stalk subunit P1)
- MAP1LC3B (microtubule associated protein 1 light chain 3 beta)
- KMT2E (lysine methyltransferase 2E (inactive))
- TNFRSF6B (TNF receptor superfamily member 6b)
- TIMP1 (TIMP metallopeptidase inhibitor 1)
- HSPA5 (heat shock protein family A (Hsp70) member 5)
- SHC1 (SHC adaptor protein 1)
- PTP4A2 (protein tyrosine phosphatase 4A2)
- TNFRSF10D (TNF receptor superfamily member 10d)
- S100A6 (S100 calcium binding protein A6)
- RPL28 (ribosomal protein L28)
- TXNRD1 (thioredoxin reductase 1)
- TSC22D2 (TSC22 domain family member 2)
- PHLDA1 (pleckstrin homology like domain family A member 1)
- ZFP36L1 (ZFP36 like 1 zinc finger CCCH-type)
- FOSL1 (FOS like 1, AP-1 transcription factor subunit)
- S100A10 (S100 calcium binding protein A10)
- ANGPTL4 (angiopoietin like 4)
- TMEM41B (transmembrane protein 41B)
- FTH1 (ferritin heavy chain 1)
- EIF4A1 (eukaryotic translation initiation factor 4A1)
- S100A11 (S100 calcium binding protein A11)
- TAPBP (TAP binding protein)
- AREG (amphiregulin)
- POLR2A (RNA polymerase II subunit A)
- UPP1 (uridine phosphorylase 1)
- WDR45B (WD repeat domain 45B)
- SPRY4 (sprouty RTK signaling antagonist 4)
- HMOX1 (heme oxygenase 1)
- IER3 (immediate early response 3)
- RPLP2 (ribosomal protein lateral stalk subunit P2)
- PRDX1 (peroxiredoxin 1)
- RPL39 (ribosomal protein L39)
- NFKBIA (NFKB inhibitor alpha)
- RPS20 (ribosomal protein S20)
- PER1 (period circadian regulator 1)
- CITED2 (Cbp/p300 interacting transactivator with ED-rich tail 2)
- P4HB (prolyl 4-hydroxylase subunit beta)
- RPS25 (ribosomal protein S25)
- LGALS1 (galectin 1)
- RPS5 (ribosomal protein S5)
- ATP1B3 (ATPase Na+/K+ transporting subunit beta 3)
- MARK3 (microtubule affinity regulating kinase 3)
- PKM (pyruvate kinase M1/2)
- SEPTIN7 (septin 7)
- TPT1 (tumor protein, translationally-controlled 1)
- LENG8 (leukocyte receptor cluster member 8)
- RBCK1 (RANBP2-type and C3HC4-type zinc finger containing 1)
- UBC (ubiquitin C)
- GARS1 (glycyl-tRNA synthetase 1)
- CKS2 (CDC28 protein kinase regulatory subunit 2)
- RPLP0 (ribosomal protein lateral stalk subunit P0)
- CDCP1 (CUB domain containing protein 1)
- FOSB (FosB proto-oncogene, AP-1 transcription factor subunit)
- KCNK6 (potassium two pore domain channel subfamily K member 6)
- LHX1 (LIM homeobox 1)
- SLC25A37 (solute carrier family 25 member 37)
- ATP2B4 (ATPase plasma membrane Ca2+ transporting 4)
- KCMF1 (potassium channel modulatory factor 1)
- RPS24 (ribosomal protein S24)
- SH3BGRL3 (SH3 domain binding glutamate rich protein like 3)
- ERCC1 (ERCC excision repair 1, endonuclease non-catalytic subunit)
- ACTG1 (actin gamma 1)
- RPS16 (ribosomal protein S16)
- RPS6KA3 (ribosomal protein S6 kinase A3)
- SLCO4A1 (solute carrier organic anion transporter family member 4A1)
- LRP10 (LDL receptor related protein 10)
- DPP9 (dipeptidyl peptidase 9)
- CCNL1 (cyclin L1)
- TPD52 (tumor protein D52)
- DEPP1 (DEPP autophagy regulator 1)
- CFLAR (CASP8 and FADD like apoptosis regulator)
- GCNT2 (glucosaminyl (N-acetyl) transferase 2 (I blood group))
- ZGPAT (zinc finger CCCH-type and G-patch domain containing)
- LOC102724023 (glutamine amidotransferase class 1 domain containing 3B)
- SEC61G (SEC61 translocon subunit gamma)
- GPRC5A (G protein-coupled receptor class C group 5 member A)
- NDRG1 (N-myc downstream regulated 1)
- ABI1 (abl interactor 1)
- GUK1 (guanylate kinase 1)
- DNTTIP1 (deoxynucleotidyltransferase terminal interacting protein 1)
- UBA52 (ubiquitin A-52 residue ribosomal protein fusion product 1)
- INSIG1 (insulin induced gene 1)
- RPS28 (ribosomal protein S28)
- RPL27 (ribosomal protein L27)
- SEMA4B (semaphorin 4B)
- IFITM3 (interferon induced transmembrane protein 3)
- RPL31 (ribosomal protein L31)
